Organism: Mus musculus
Source: Enrichr library RNAseq Automatic GEO Signatures Mouse
Set type: genes differentially expressed between conditions of a GEO RNA-seq study

Up-regulated or higher (250):
Adar, Adgrg7, Adm2, AI607873, Hap1, Apobec1, Apol10b, Apol9a, Apol9b, Atf3, Atf5, Atp10a, AW011738, B2m, Batf2, BC023105, BC147527, Bst2, Bsx, Btnl5-ps, C1ra, C2, Ca7, Casp1, Casp4,
Ccl12, Ccl20, Ccl5, Cd274, Cdkn1a, Cebpb, Cgas, Ch25h, Chac1, Clec2d, Cmc4, Cmpk2, Cox6a2, Cp, Ctsc, Ctss, Cxcl1, Cxcl10, Cxcl2, Daxx, Ddit3, Ddx60, Dhx58, Dtx3l, Eda2r,
Egr1, Eif2ak2, Epsti1, F11r, F830016B08Rik, Fbxo39, Fcgr1, Gbp10, Gbp3, Gbp4, Gbp5, Gbp6, Gbp7, Gbp9, Glrp1, Gm10401, Gm12185, Gm12250, Gm14219, Gm5431, Gm5970, Gm6548, Gpnmb, Grn, Gsdmd,
Gvin-ps4, Gvin1, Gvin2, Gvin4, H2-D1, H2-K1, H2-K2, H2-M3, H2-Q4, H2-Q5, H2-Q6, H2-Q7, H2-T10, H2-T22, H2-T23, H2-T24, Hamp, Helz2, Herc6, Hpse, Hrk, Hsh2d, Icam1, Ifi203, Ifi203-ps,
Ifi204, Ifi206, Ifi208, Ifi209, Ifi211, Ifi213, Ifi27, Ifi27l2a, Ifi35, Ifi44, Ifi47, Ifih1, Ifit1, Ifit1bl1, Ifit2, Ifit3, Ifit3b, Ifitm3, Ifna4, Ifnb1, Igfbp1, Igtp, Iigp1, Iigp1c, Ikbke,
Irf1, Irf7, Irf9, Irgm1, Irgm2, Isg15, Isg20, Klrk1, Lck, Lgals3bp, Lgals8, Lgals9, Lilrb4a, Lilrb4b, Ly6a, Ly6c1, Ly6c2, Ly6e, Ly6i, Majin, Mitd1, Mlkl, Mndal, Mov10, Ms4a4c,
Ms4a6b, Ms4a6c, Mvb12a, Mx1, Mx2, Nfkbia, Nlrc5, Nupr1, Oas1a, Oas1b, Oas1c, Oas1g, Oas1h, Oas2, Oas3, Oasl1, Oasl2, Ogfr, Or2v1, Osgin1, Parp10, Parp11, Parp12, Parp14, Parp3,
Parp9, Perm1, Phf11a, Phf11b, Phf11c, Plac8, Plekha2, Plgrkt, Psmb8, Psmb9, Psme1, Relb, Rigi, Rnf114, Rnf213, Rsad2, Rtp4, Samd9l, Samhd1, Serpina3g, Serpine1, Serping1, Sesn2, Setdb2, Sgk1,
Shfl, Shisa5, Slc25a22, Slc7a11, Slc7a3, Slfn1, Slfn2, Slfn4, Slfn5, Slfn8, Sp100, Sp110, Sp140, Stat1, Stat2, Tap1, Tapbp, Tcirg1, Tdrd7, Tgtp1, Tgtp2, Themis2, Tlr3, Tmem106a, Tnfrsf9,
Tnfsf10, Tnfsf8, Tor3a, Trafd1, Trex1, Trib3, Trim12a, Trim12c, Trim14, Trim21, Trim25, Trim26, Trim30a, Trim30b, Trim30c, Trim30d, Trim34a, Trim34b, Trim5, Trim6, Upp1, Usp18, Xaf1, Zbp1, Zup1

Down-regulated or lower (250):
Abcc3, Acmsd, Adra2b, Ago2, Aknad1, Alg10, Alms1, Amd2, Ammecr1, Ampd3, Ank, Anp32e, Arhgap11a, Arhgap19, Arrb1, Aspm, Atad2b, Atp11c, Atp2b4, Azin1, Bend3, Brca2, Brpf3, Btnl10, Camsap2,
Cbx5, Ccdc27, Ccdc82, Ccl24, Ccnf, Ccp110, Cdc42bpa, Cdkn2c, Cenpf, Cep290, Ckap2l, Clspn, Cltc, Cmah, Cpox, Cracd, Ctbp1, Ctcf, Cul3, Cyth3, Dck, Depdc1a, Diaph3, Dmtn, Dmxl1,
Dna2, Dnajb13, Dok4, Dpy19l1, Drosha, E2f2, E2f4, E2f7, E2f8, Eef2k, Eif4ebp2, Eif5a2, Endod1, Epb42, Ermp1, Fam234b, Fam53b, Fam78a, Fancm, Fbxo45, Fech, Fgf13, Fn3k, Fnip2, Gab1,
Galnt10, Galnt2, Garem1, Gen1, Gfap, Gm10171, Gm15801, Gm16867, Gm2223, Gm28036, Gm4202, Gm8203, Gm8325, Gm8783, Gnl3l, Golim4, Gpr155, Gpsm2, Hemgn, Hif3a, Hipk2, Hipk3, Hs6st1, Hus1, Icam4,
Ift140, Ipo8, Itga4, Itpripl1, Katnal1, Kcna2, Kctd14, Kctd7, Kdm7a, Kif14, Kif18a, Kif23, Kif4, Klf3, Klhl12, Knl1, Kntc1, Lmnb1, Lpcat1, Lrba, Lrrc20, Lrrc56, Lrrc8b, Lrrc8c, Mad2l1,
Marchf6, Marchf8, Mbnl3, Med14, Mgll, Mims1, Mims2, Mindy2, Mmgt1, Mphosph9, Mpp2, mt-Cytb, mt-Nd1, mt-Nd2, mt-Nd3, mt-Nd4, mt-Nd4l, Muc6, Mybl2, N4bp2, Natd1, Ncapg2, Ndrg3, Nipa1, Nsd2,
Nsf, Nt5dc2, Nudt4, Nup58, Nxpe2, Ogdh, Pabir2, Pabpc4, Pacs2, Pbrm1, Pcx, Pcyt1a, Pcyt1b, Pdpk1, Pfkm, Pgm2l1, Phospho1, Pigq, Pkd1l1, Pklr, Plagl2, Pnpo, Polh, Polq, Polr2a,
Polr3g, Pom121, Ppm1l, Prc1, Racgap1, Rad21, Ralgapb, Rbl1, Rbm12, Rgs12, Rmnd5a, Rnf38, Rpa1, Rprd1b, Rrm2, Sacs, Senp2, Septin8, Sh2d4a, Sh3yl1, Slc16a10, Rfc1, Slc38a5, Slc4a1, Smpd4,
Snx22, Snx27, Sorbs1, Sox6, Sp4, Spire1, Spta1, Add1, Ssx2ip, Stab2, Steap3, Svip, Taf1, Taf2, Tal1, Tcf19, Tfdp2, Tlcd4, Tlk1, Tmem164, Tnfrsf14, Tnpo3, Tnrc6b, Top1, Trak2,
Trappc10, Trim10, Trim37, Tspan15, Ubxn2b, Ucp2, Uhmk1, Uhrf1, Uqcrh, Usf3, Usp31, Usp34, Usp49, Usp6nl, Usp7, Vangl1, Wdhd1, Wdr7, Wdtc1, Wrn, Wwp1, Xk, Xpo4, Zfp341, Zfp667

Gene list: Rna Editing Adar1 Adar1E861A GSE58917 1
Study: GSE58917
